Organism: Homo sapiens
Source: Enrichr library LINCS L1000 Chem Pert
Set type: genes differentially expressed after treatment with a drug or compound
Resource: https://clue.io/

Up-regulated or higher (94):
- ACTG1 (actin gamma 1)
- ADCY2 (adenylate cyclase 2)
- AKR1B1 (aldo-keto reductase family 1 member B)
- AKR1C2 (aldo-keto reductase family 1 member C2)
- ALG12 (ALG12 alpha-1,6-mannosyltransferase)
- APOF (apolipoprotein F)
- ARHGEF3 (Rho guanine nucleotide exchange factor 3)
- ASRGL1 (asparaginase and isoaspartyl peptidase 1)
- ATP2B1 (ATPase plasma membrane Ca2+ transporting 1)
- BTF3P11 (basic transcription factor 3 pseudogene 11)
- C5 (complement C5)
- CA5BP1 (carbonic anhydrase 5B pseudogene 1)
- CACNA1D (calcium voltage-gated channel subunit alpha1 D)
- CALM1 (calmodulin 1)
- CASQ2 (calsequestrin 2)
- CAV2 (caveolin 2)
- CAV3 (caveolin 3)
- CCKAR (cholecystokinin A receptor)
- CCL25 (C-C motif chemokine ligand 25)
- CCP110 (centriolar coiled-coil protein 110)
- CCR9 (C-C motif chemokine receptor 9)
- CD58 (CD58 molecule)
- CDH3 (cadherin 3)
- CDHR1 (cadherin related family member 1)
- CDKN2A (cyclin dependent kinase inhibitor 2A)
- CELSR3 (cadherin EGF LAG seven-pass G-type receptor 3)
- CEP72 (centrosomal protein 72)
- CEP76 (centrosomal protein 76)
- CFP (complement factor properdin)
- COL1A1 (collagen type I alpha 1 chain)
- COPS7A (COP9 signalosome subunit 7A)
- CRBN (cereblon)
- CREB1 (cAMP responsive element binding protein 1)
- CYP2E1 (cytochrome P450 family 2 subfamily E member 1)
- DAPK1 (death associated protein kinase 1)
- DCAF10 (DDB1 and CUL4 associated factor 10)
- DENND2D (DENN domain containing 2D)
- DICER1 (dicer 1, ribonuclease III)
- DNMT3L (DNA methyltransferase 3 like)
- DTL (denticleless E3 ubiquitin protein ligase adapter)
- EDEM3 (ER degradation enhancing alpha-mannosidase like protein 3)
- EEF1D (eukaryotic translation elongation factor 1 delta)
- EI24 (EI24 autophagy associated transmembrane protein)
- ENDOU (endonuclease, poly(U) specific)
- ERLIN1 (ER lipid raft associated 1)
- ESR1 (estrogen receptor 1)
- ETV2 (ETS variant transcription factor 2)
- EXOSC8 (exosome component 8)
- EZH1 (enhancer of zeste 1 polycomb repressive complex 2 subunit)
- FAM149B1 (family with sequence similarity 149 member B1)
- FBXO42 (F-box protein 42)
- FGD1 (FYVE, RhoGEF and PH domain containing 1)
- FNDC3B (fibronectin type III domain containing 3B)
- FOXC2 (forkhead box C2)
- FOXE1 (forkhead box E1)
- FUS (FUS DNA/RNA binding protein)
- GABRA3 (gamma-aminobutyric acid type A receptor subunit alpha3)
- GATD3 (glutamine amidotransferase class 1 domain containing 3)
- GCFC2 (GC-rich sequence DNA-binding factor 2)
- GNAZ (G protein subunit alpha z)
- HAVCR1 (hepatitis A virus cellular receptor 1)
- HLA-C (major histocompatibility complex, class I, C)
- HS2ST1 (heparan sulfate 2-O-sulfotransferase 1)
- HSD17B11 (hydroxysteroid 17-beta dehydrogenase 11)
- HTR3A (5-hydroxytryptamine receptor 3A)
- IMPDH1 (inosine monophosphate dehydrogenase 1)
- LINC03124 (long independently transcribed non-coding RNA 3124)
- MAGOHB (mago homolog B, exon junction complex subunit)
- NR4A1 (nuclear receptor subfamily 4 group A member 1)
- OAT (ornithine aminotransferase)
- PCK2 (phosphoenolpyruvate carboxykinase 2, mitochondrial)
- PDLIM4 (PDZ and LIM domain 4)
- PHKB (phosphorylase kinase regulatory subunit beta)
- PHKG2 (phosphorylase kinase catalytic subunit gamma 2)
- PMM2 (phosphomannomutase 2)
- PNKP (polynucleotide kinase 3'-phosphatase)
- PNLIPRP2 (pancreatic lipase related protein 2 (gene/pseudogene))
- POLE2 (DNA polymerase epsilon 2, accessory subunit)
- PPARG (peroxisome proliferator activated receptor gamma)
- RIGI (RNA sensor RIG-I)
- RTN3 (reticulon 3)
- SDHAF3 (succinate dehydrogenase complex assembly factor 3)
- SLC27A3 (solute carrier family 27 member 3)
- STXBP2 (syntaxin binding protein 2)
- SYK (spleen associated tyrosine kinase)
- SYNGR3 (synaptogyrin 3)
- TAX1BP1 (Tax1 binding protein 1)
- TBC1D1 (TBC1 domain family member 1)
- THAP11 (THAP domain containing 11)
- TIGAR (TP53 induced glycolysis regulatory phosphatase)
- TRAPPC3 (trafficking protein particle complex subunit 3)
- TRIM13 (tripartite motif containing 13)
- UBQLN2 (ubiquilin 2)
- VWA7 (von Willebrand factor A domain containing 7)

Down-regulated or lower (279):
AAK1, AASS, ABCC8, ACO2, ACOT13, ACOT7, ACTA1, ACTB, ACTR5, ADAM5, ADAMTS7, ADAMTS9, ADAP1, ADCK2, ADCY1, ADGRA2, ADGRE3, ADRB2, AGGF1, AHCYL2, AKR1C1, AKTIP, ALAD, ALOX12, ALOX12B,
ALOX5, AMBRA1, AMD1, AMH, ANAPC5, ANGPT2, ANKHD1, ANKLE2, ANKRD12, ANKRD2, ANKRD27, ANXA3, ANXA5, AOAH, AP1M2, AP4S1, APAF1, APOA1, APP, APPBP2, APRT, ARAP3, ARHGAP26, ARHGAP35, ARHGDIB,
ARHGEF10, ARID3B, ARL1, ARMC8, ARMCX5, ARSB, ASB1, ASB8, ASGR1, ASGR2, ASNS, ASTN1, ASXL1, ATF4, ATF5, ATG2A, ATP2A3, ATP2C1, ATP5MG, ATP5MJ, ATP6AP2, ATP6V0A1, ATP6V1D, ATP8B4, ATP9A,
ATXN7L1, AVEN, BABAM2, BACH1, BAD, BAHD1, BCL6, BMAL1, BTN3A1, C19orf53, C1orf21, C22orf46P, C2CD2, C7, CABP1, CACNA1I, CACNG1, CADM4, CALCB, CALU, CAPNS1, CAPRIN1, CASP10, CCL5, CCNK,
CD164, CD47, CD6, CD84, CD86, CDC123, CDC14A, CDC16, CDC42EP3, CDH18, CDKL5, CENPA, CES3, CETP, CHKB, CHL1, CHRNA4, CHST3, CIAO3, CIB2, CLDN11, CLDN9, CLEC16A, CLEC5A, CLTC,
CNIH1, CNN3, CNOT3, CNOT4, CNOT8, CNTLN, COL11A2, COL4A6, COL5A1, COMT, COPE, COX5B, COX6A1, CRB1, CREB3L1, CREBBP, CRISP3, CRK, CRYAB, CSGALNACT2, CTRL, CXCL1, CYP2C9, CYP2D6, CYP3A4,
DAXX, DBN1, DCAF13, DCAKD, DDX27, DEGS1, DLGAP5, DLX4, DNAAF1, DNAJA2, DNASE1L2, DNPH1, DOT1L, DPYD, DUSP3, DUSP7, DYNC1H1, EED, EGFR, EHMT1, EIF4EBP1, ELMO1, ETF1, ETV5, F11R,
FAM13A, FBXW4P1, FERMT2, FGF18, FGFR2, FKBP14, FLJ11292, FMO2, FOLH1, FRAT1, FRAT2, FUBP1, FUT2, FXYD3, GABRG2, GAS7, GATA3, GDF2, GFI1B, GK, GLRX, GMIP, GML, GMPR2, GNAS,
GNB3, GPATCH3, GPD2, GPLD1, GPM6A, GPR161, GPRASP3, GPX7, GRAMD1C, GRK3, GTF2A1, GUCA2B, GUCY1A2, H2AC4, H2AC6, H2AC8, H2BC5, HAMP, HLA-DRA, HMGCS1, HNRNPC, HOXC4, HPCA, HROB, IFI44L,
IGFBP6, IKBKE, IL1B, ITGB5, JMJD6, KIF14, KNG1, KRT19P2, LAGE3, LAMA3, LINC00574, LINC01565, LRRC41, LSR, MACF1, MBTPS1, MIF, NENF, NOLC1, NRP1, OXCT1, PAFAH1B3, PCM1, PIP4K2B, POP4,
PPIG, PPP1R13B, PRKACA, PSME2, PTPRC, PYY, RPL39L, RPN1, SACK1E, SATB1, SHC1, SMIM2, SPAG7, STAT5B, TENT4A, TENT5A, TGFBR2, TIMM17B, TMEM267, TOX4, TRAM2, VAT1, WASF3, WIPF2, XBP1,
YKT6, ZC2HC1C, ZNF821, ZNF862

Gene list: CPC001 HCC515 24H-rottlerin ncgc00025228-11-10.0
